Organism: Homo sapiens
Source: DSigDB
Evidence: expression signature from Connectivity Map microarrays

Down in HL60 cells (1):
- SLC16A3 (solute carrier family 16 member 3)

Up in MCF7 cells (7):
CFDP1, LOC613037, NPIPB11, NPIPB3, NPIPB4, NPIPB5, TRMT2B

Down in PC3 cells (5):
- GUSBP9 (GUSB pseudogene 9)
- LOC100653061
- GUSBP3 (GUSB pseudogene 3)
- ATM (ATM serine/threonine kinase)
- GINS4 (GINS complex subunit 4)

Up in PC3 cells (1):
- APP (amyloid beta precursor protein)

Compound: tenoxicam
